CHRND
Homo sapiens, Harmonizome dataset LINCS L1000 CMAP CRISPR Knockout Consensus Signatures

cholinergic receptor, nicotinic, delta (muscle). The acetylcholine receptor of muscle has 5 subunits of 4 different types: 2 alpha and 1 each of beta, gamma and delta subunits. After acetylcholine binding, the receptor undergoes an extensive conformation change that affects all subunits and leads to opening of an ion-conducting channel across the plasma membrane. Defects in this gene are a cause of multiple pterygium syndrome lethal type (MUPSL), congenital myasthenic syndrome slow-channel type (SCCMS), and congenital myasthenic syndrome fast-channel type (FCCMS). Several transcript variants, some protein-coding and some not, have been found for this gene. [provided by RefSeq, Feb 2012] (NCBI Entrez Gene Database, 1144)

Link: https://ncbi.nlm.nih.gov/gene/1144
Set type: gene perturbation
Association: gene-gene associations by differential expression of gene A following perturbation of gene B
Measurement: gene expression by L1000 assay

Increased expression (249):
S100A2, S100A9, SFN, TACSTD2, FABP5, FST, TNFSF10, DCK, CLGN, NIBAN1, TNNT1, ADO, CYB5A, KRT5, SAMSN1, GPX3, MAD2L1, RPA3, AZGP1, CD52, RTN2, LTF, CD69, BBOX1, TARP,
EREG, APOBEC3G, CST7, HTRA1, RRAGA, CSTA, CHIC2, MSMO1, VCAM1, BCL2A1, HPGD, COMMD8, ITGAE, ARG1, SLC15A2, PTGER4, CRCT1, TUBA1A, RPS4Y1, POLR2D, S100A7, BIRC5, GGH, EVI2A, CD48,
CLEC2B, NMU, HPGDS, KRT15, MIS12, RGS10, KLK5, SDC1, AIF1, EIF1AY, COMP, NUPR1, DCUN1D4, FCGR2B, LOXL1, SLPI, FGFR1, ELP5, IGFBP2, NXT1, RNASE1, LPAR6, S100A8, GPR65, CHI3L1,
LY96, PECR, RARRES2, DNAJA3, CEP15, CD9, KRT23, LYPLA1, RECQL, TEX30, PI3, GOLT1B, DCXR, CALML3, GUCY1A1, TCEAL9, OGFRL1, POLR2L, UPP1, ARID4A, KRT16, IL7R, BIN2, CASP1, CTSD,
TRAPPC3, RLIG1, POLR2G, LY6D, NOX4, SDHAF3, SAR1B, AKR7A2, ACP5, SPRR1A, NPEPL1, SFRP4, TCF21, MDFIC, BET1, MPC2, CD59, SNRPD2, CEACAM8, STX8, PAK1IP1, HMGCS1, DEFA4, CAPG, EFEMP1,
KLK7, SLFN12, PPP3CB, NTAQ1, PSRC1, TXNDC9, PYCARD, TIMM22, ACP3, CGRRF1, GPX1, RAB38, MED7, HMGN4, TGM1, CITED2, HOPX, MRPS12, CRABP2, KLHDC3, PCP4, GSTA4, CXCL11, PTN, DEFB1,
PITX3, TK1, KRT14, EMC6, KRT6B, SIX2, GMNN, NIP7, HS3ST1, XCL1, DYNLT1, TFAM, FABP4, KLK8, ABHD17A, CENPU, DSE, MMP7, PAN2, CPVL, CEL, KLK11, ANXA3, IL10RA, TMEM14A,
SPRR2B, CDC42, ACTL6A, POLR2I, LST1, KCTD12, IDI1, PSMD10, DPP4, PHLDA2, BPI, CALML5, PSPH, TYW2, CLEC3B, CD300A, GADD45G, C1D, GPN3, TFEC, PDZK1IP1, RPL23AP7, GCA, SPRR1B, TTK,
POLE2, ILF2, CEBPG, F2R, PPL, VAMP8, TMEM126B, TNNI2, WTAP, THAP12, CRYL1, AMACR, NREP, CCL5, MRPL13, ZDHHC4, LAPTM4B, LCN2, CAMKK2, TMEM14B, ENPP4, CST6, TM7SF2, APOC1, SPART,
S100A4, TMEM45A, UQCRFS1, MRPL17, KRT10, GLS, LITAF, C1QBP, NDUFB5, IFNAR1, TREM2, PTTG1, LSP1, NKG7, RBX1, CREB1, SGCB, NSL1, MYH3, MCTP1, RORA, GTPBP8, MT1E, GOLGA7

Decreased expression (249):
SPRED2, SSBP2, GNAS, CDKN1A, PTCH1, SERPINA1, WDR7, GPRC5A, DDX21, TCTA, MBOAT7, SYT1, SERINC5, HSPB1, RGS5, GRIA2, TGFBI, TFF1, HNRNPA1, EIF2S3, HSPA1A, CDH17, SELENOP, BEX1, NID1,
ZMAT3, STAT3, SIK1, MTUS1, SLC2A3, CPT1A, ALDH1A1, INSR, MYH11, AGR2, TUBB2B, LMO2, RTN1, TMX4, CHGB, AKAP8, PCSK1, NID2, MSX1, TIMM17B, LAMB1, S100P, LEF1, DLK1, TSPAN13,
COL15A1, MAN2A1, TBX3, ITGA6, PCDH9, APOLD1, ADCY1, AFF1, STC1, MARCKSL1, EIF5B, ZMYND8, FGF13, LRP4, HEPH, HNRNPU, PABPC4, HNRNPL, MAGEA12, CEACAM5, COL5A2, SLC20A1, LARP1, MAP4K4, PDE8B,
PLCB4, TNFRSF10B, COL6A3, DDX42, TENT5A, POU2AF1, BAG3, MKNK2, PIP5K1B, CPS1, SLC24A3, SLC39A8, MEN1, ASAP2, LAMA3, NEBL, NCOA6, LUM, FLRT3, ACVR1B, TM9SF3, VAMP1, MAOB, SEC14L1, UBA1,
AKR1C2, ITGA5, ECPAS, CCND1, GALNT12, MAGED1, TBL1XR1, BTG2, RREB1, CASK, MGLL, LMO3, ATP1B3, LRRC41, ALDH5A1, ADAM10, VLDLR, EIF6, OLFM4, SHTN1, VCL, NEK9, EPCAM, DYNC1H1, FHL2,
EEF1A2, PBX1, GALNT2, FOXO1, XPC, SMC1A, DTX4, TGM2, RCAN1, RHOBTB3, SLC26A2, SETBP1, MAF, NR4A1, IGF1R, GOLM1, ANO1, TRIM22, MCF2L, FA2H, OLFM1, KRT18, MAP7, TRIM44, INA,
CD93, COL6A1, MUC5B, IRS1, ARHGEF40, ZYX, ATP1A2, MAB21L2, UCP2, VWF, GTF2H2B, HOXB7, TACC2, GAB2, BTBD3, SRC, GNAQ, CHST11, QPCT, MYOF, PLCB1, CRISPLD2, RHOB, SCNN1A, ANKRD11,
ZC3H13, TCF7, APLP2, NMNAT2, COPG1, USP9X, HMGA2, SPRY4, CANX, DOCK9, DUSP4, PSD3, LAMP5, SIDT2, PSMD11, ZNF638, DCLK1, CHRNA3, ATP10B, ZNF318, STOM, SLC26A3, SPTBN1, MACF1, CTSZ,
NOLC1, RAB21, DNAJC6, NUCLEOLIN, ELP1, YWHAH, KIF3B, IL6ST, CYRIA, PIK3C2B, ARHGAP32, QPRT, RTCA, IMPDH2, YWHAB, DHRS11, LASP1, DKK1, YLPM1, PDHA1, ADM, MAGEA3, VCP, CDIPT, SCD5,
COL1A1, MTMR11, NARS1, LAMC2, RAB15, C1S, CHD4, CLCA1, DPP8, ABHD4, TXLNA, ARHGAP17, EGR1, CEMIP2, PLK1, AKAP7, RBM10, EIF5, AKR1C1, FOXJ3, SPOCK1, EPRS1, KDSR, CCNG1
